# Atazanavir (sulfate)_HEC-1-A

Organism: Homo sapiens
Source: Harmonizome dataset Tahoe Therapeutics Tahoe 100M Perturbation Atlas
Set type: drug perturbation
Association: gene-drug perturbation associations by differential expression of gene following drug perturbation
Measurement: gene expression by RNA-seq

Atazanavir (sulfate) perturbation in HEC-1-A cell line (Tahoe Therapeutics)

Increased expression (100):
IGFBP3, SIPA1L3, MT2A, ASPH, PSD3, PABPC1, RAD51B, PRELID2, EGFR, PAX8, GBE1, LIMCH1, UBE2E2, LAMC2, ALCAM, HMGA2, LDHA, ITGA3, AGAP1, LRRFIP1, LAMB3, ITGB8, FLNB, NF1, CREB5,
DLC1, MYH9, BPTF, PATJ, CD44, SETD5, SMURF2, N4BP2L2, NDRG1, BRIP1, UACA, ANKRD36, RBMS3, TTC3, CAPN2, ACTG1, GNB1, F3, IMMP2L, LPP, WWC1, SVIL, ANXA2, PTPRF, GPRC5A,
ITGA6, HMGA1, TAF15, FNDC3B, CTBP2, PGK1, HERC4, SEPTIN9, SRRM2, BICD1, KMT2C, RABGEF1, ERBIN, SH3KBP1, OSBPL10, NFAT5, TBC1D5, ANXA3, SBF2, MED13, FMNL2, BCAR3, ITPR3, NT5E, ASAP2,
LINGO2, ADAMTS9, PTK2, ZFHX3, AFF1, GNPDA1, FHIT, SHANK2, ZNF609, MKI67, ZBTB20, TNIK, ANKRD12, MBD5, LRCH3, TBC1D8, HNRNPA1, AEBP2, LAMC1, LAMA4, DDX18, ACTN1, PTBP3, MKLN1, TEAD1

Decreased expression (100):
RPS2, FTL, MATR3, HSP90AA1, HSP90AB1, HSPA5, HSP90B1, SQSTM1, GOLGA4, RPS8, RYBP, FXR1, DHX9, RPLP1, NCKAP1, RPL12, RPL19, RPL38, ELF3, RLF, TXNRD1, RPS12, TOP2A, SET, HMGB1,
SKP1, RPL26, KDM3A, TKT, NPM1, HSPA8, EIF4H, RPL32, NAMPT, NEK7, PCBP2, TAX1BP1, RPS5, RSRC2, CLINT1, RPL28, S100A10, TRA2B, RBM39, MAP4, APP, RPL4, PDIA3, RPL8, TBL1XR1,
PDS5B, UBQLN1, RPL36, AZIN1, IFRD1, LCORL, RPL6, ANKRD28, ATP1B1, FOSL1, ANXA1, STAT1, DDX17, ARL6IP1, ADAR, TSC22D2, FHIP1A, PPP2R5E, EIF3A, TNKS, H1-4, POLR2A, CTNNB1, HSPD1, G3BP2,
ZFAND3, DSG2, KIF5B, RPL35, ITFG1, CNBP, DCAF5, NDFIP1, DNAJA1, USP15, CAMTA1, PTMA, ERO1A, POTEF, HMGB2, RPS6, SF3B1, PPME1, TRA2A, RPS3, PCLO, RPLP2, RBBP7, DDX3X, ARL15
